Organism: Mus musculus
Source: Enrichr library Drug Perturbations from GEO
Set type: genes differentially expressed after treatment with a drug or compound
Resource: http://www.ncbi.nlm.nih.gov/geo/

Up-regulated or higher (202):
2610005L07Rik 6820431F20Rik Aacs Acly Actb Actg1 Amotl2 Anp32b Anxa3 Asns Atf3 Atf4 Azin1 Baiap2l1 Bhlhe40 Brd2 Btg1 Cbx4 Ccl2 Ccl7 Ccn1 Ccnl1 Cdc42ep3 Cdkn1a Cdkn2b
Cdt1 Cebpb Cggbp1 Chac1 Chic2 Chka Cited2 Cyp51 Ddit3 Ddit4 Ddx5 Dhcr7 Eef1a1 Eef2 Egr1 Eif1 Eif3a Eif3f Eif4a2 Eif5 Elovl5 Erdr1x Errfi1 Ets2 Fam13b
Fasn Fdft1 Fmr1 Fos Fosl2 Ftl1 Gadd45a Gadd45b Gadd45g Gm10268 Gm10335 Gm10709 Gm13363 Gm4076 Gm7334 Gm8225 Gnl3 Gpbp1 H1f0 H1f2 H2ac23 H2bc13 H2bc4 H3f3b H4c3
Herpud1 Hmgcr Hmgcs1 Hnrnpdl Hsd17b7 Hspa5 Id1 Idi1 Ier2 Ier5l Ifrd1 Irf1 Jdp2 Jun Junb Klf10 Klhl22 Ldlr Lgals1 LOC630855 Lpcat3 Lpin1 Lss Mdm2 Msmo1
Mt1 Mt2 Mthfd2 Mvd Nars1 Ndrg1 Neat1 Nfe2l1 Nfil3 Nfkbia Noct Myc Odc1 Id3 Oser1 Osgin1 Pcyt2 Phax Phlda1 Picalm Pim3 Pisd-ps3 Plk2 Pold2 Ppp1r15a
Ptgs2 Puf60 Rack1 Rchy1 Rhot1 Zfp36 Rpl13 Rpl13a Rpl17-ps10 Rpl19 Rpl23 Rpl23a Rpl26 Rpl3 Rpl34 Rpl35a Rpl36a Rpl39 Rpl4 Rpl41 Rpl5 Rpl6 Rpl8 Rplp0 Rplp1
Rplp2 Rps18 Rps18-ps6 Rps2 Rps23 Rps26 Rps27a Rps3a1 Rps5 Rps6-ps4 Rps7 Rras2 Rsrc2 Sars1 Sc5d Scd1 Scd2 Sf3b3 Sirt1 Slc16a1 Slc20a1 Slc25a33 Slc30a4 Slc3a2 Slc7a5
Snhg1 Snhg5 Snhg6 Sprr1a Sqle Sqstm1 Stard4 Tdp2 Tiparp Tnfrsf12a Tnip1 Tpt1 Tra2b Trib3 Trim59 Tsc22d1 Txnip Ubb-ps Ubc Uba52 Vegfa Zcchc7 Zfand2a Zfp36l1 Zfp622
Zfp623 Zup1

Down-regulated or lower (398):
Smdt1, Gsn, GM19558, Higd2a, Psma5, Ctsa, Eif4a1, Cst3, Tmsb4x, Arhgdia, Slc25a39, Fkbp2, Ywhah, Ndufa13, Eif5a, Ahcy, Sdhc, Cdk4, E430024C06RIK, S100a6, Adh5, Ndufc1, Ndufb4, Prdx2, Mat2a,
Rhoq, Ndufa2, Sptbn1, Hmgb1, Copz1, Itm2b, Aldoa, Grn, Clic1, Oaz1-ps, Cks2, Fam120a, Jpt1, Selenof, Gstm1, Srsf1, B230219D22Rik, Chchd2, Akr1a1, Gstp1, Micos13, Morf4l2, Lrrc58, Ndufc2, Dad1,
Dnaja1, Cdc42, Sec61b, Ndufa1, Amd1, Acot13, Tk1, Ndufs8, S100a4, Arpc5, Rrm1, Ndufb10, Atp5pd, Uqcrh, Gapdh, Fscn1, Cbx6, Tmem176b, Sfrp2, Atp5mj, Cd9, H3f3a, Ddb1, Tmbim6, Atp5mc1,
Lgals9, Srsf5, Rcn2, Tomm6, Rhoa, Atp5mf, Kpna2, Rpl11, Ndufa7, Oaz1, Rpl24, Wdr6, Bcap31, Igf2r, Myh9, Aifm1, S100a11, Hnrnpa3, Ube2l3, Timm17a, S100a10, Atp5pb, Romo1, Cdc123, Ndufa9,
Vcp, G6pdx, Nutf2, Snu13, Tcf19, Mbnl1, Tmem98, Cct5, Gm5526, Ermp1, Timm8b, Prdx1, Serinc1, Rps27l, Marchf6, Pgrmc1, Dstn, Snrpd2, Ctla2a, Tm4sf1, Selenop, Myl12b, Stmp1, Aprt, Polr2l,
Rnaseh2c, Tapbp, Vamp8, Uqcr11, Samm50, Marcksl1, Cnn2, Swi5, P4hb, Gm10221, 1200015M12Rik, Emp3, Ndufa11, Pttg1, Ndufb11, Nop10, Dbi, Ecm1, Tecr, Chmp5, Ndufv1, Ufc1, Supt4b, Naca, Mgst1,
Psmd13, Ndufb7, Arl6ip1, Lamp2, Cox6c, Map1lc3b, Psmb3, Psme1, Tpi1, Gpx8, Bsg, Vps28, Chchd10, Trappc1, Mapk3, Pgk1, B2m, Plxnb2, Sat1, Tmem147, Ifitm3, Erh, Mdh1, Gng5, Chchd2l2,
Naa38, Hadh, Ldha, Cxcl12, Park7, Atox1, Ndufa8, Polr2b, Rnf145, Ywhaq, Ppp1cc, Calm2, Rtn4, LOC100045848, Sec61g, Tuba1b, Gba1, Mprip, Col3a1, Tmed2, Stmn1, Got2, Rpl17-ps9, LOC100505088, Akr1b8,
Rnf181, Fis1, Bud31, Rpl27, Uqcrb, Lsm3, Nhp2, Mrps21, Gm6788, Arf1, Atp6v0e, Fnta, Ndufb3, Ssr2, Rpl36al, Slc25a3, Ndufa3, Pfn1, Cyb5a, Mdh2, Cks1b, Tcp1, Ran, Eno1b, Psmb4,
Tpp1, Pebp1, Mrps18c, Ppp2r1a, Bicc1, Rpl7a, Gpx4, Mknk2, Atp5me, Cdk1, Eid1, Arpc3, Arpc2, Tpm4, Dennd5a, Ifitm2, Rbbp4, Pclaf, Cnih4, Cox6b1, Calr, Phb1, H2az2, Spcs1, Dazap2,
Tax1bp3, Anxa5, Ssr3, Sdhb, Pkm, Pdia3, Hnrnpf, Timp2, Mif, Gm2710, Fen1, Gmnn, Mrfap1, Ephx1, Rtn3, Rrm2, Psme4, Pcna, Psap, Cd81, Akr1b1, Dcn, Gabarap, Psma2, Rbm3,
Psmb7, Hsp90aa1, Clu, Ddah2, Eif4h, Rpl10, Dynlt1a, Casp6, Tceal9, Ywhae, Zmpste24, Tuba1a, Capns1, Ost4, Me1, Atp5mc3, Serinc3, Rpl7, Anxa1, Tle5, Prelid1, Laptm4a, Phb2, Znhit1, Dap,
Ifi30, Atp5f1d, Serpinb6a, GM3601, Sox4, Ndufb8, Txn1, Atp6v0c, Cd24a, Hsbp1, Atp6ap2, Cox19, Cox7a2, Slc38a2, Ddx3x, Ccnd2, Anapc5, Idh1, Atp5pf, Cbfb, Micos10, Wsb2, Tkt, Skp1, Ywhaz,
Gm3150, Arpc4, Eif6, Gm16374, Cdk2ap1, Bzw1, Akr1cl, Rac1, Cfl1, Esd, Arln, Cstb, Pcolce, Ppib, Ctbp1, Bloc1s1, Banf1, Tmem165, Cycs, Serf2, Arid2, Pgd, Mcl1, Hmgn2-ps1, Arl6ip5,
Thbs1, Atp5f1b, Paics, Fstl1, Rpl21, Pfn2, Pgam1, BC094435, Ap2m1, Rnasek, Cyc1, Rbx1, Eef1g, Sumo2, Gm13430, Pomp, Tubb5, Coxfa4, Tmsb10, Elob, Ubr5, F11r, Cox5a, Rhob, Sdf2,
H3f5, Col4a1, G6pd2, Dynlrb1, Nme2, Gm12481, Ranbp1, Cnn3, Aldh1a1, Sparc, Psmb6, Mrpl18, Lasp1, Magoh, Ddx39b, Snf8, Csnk2b, LOC100504949, Brip1os, Myl6, Psmb5, Cd151, Atp5po

Gene list: Bisphenol A 6623 mouse GSE4650 sample 3574
Study: GSE4650
